Organism: Homo sapiens
Source: CM4AI KOLF21J CRISPRi Gene Perturbation Atlas, Harmonizome

Up-regulated genes (261):
AAMP, AANAT, ABCC4, ABRA, ADAM12, ADAM23, ADAMTSL5, AGTR1, ALOX15B, ANGPTL5, ANKRD53, ANXA13, APOL6, ARL5C, ARPC5L, ATAD3C, ATP2C2, ATXN7L1, B3GNT8, BDH2, BGLAP, BIN2, BLOC1S6, BRAP, BSPH1,
C17orf113, C2CD4A, C3, C6, C8orf74, CA9, CABCOCO1, CACNA2D4, CAGE1, CARD9, CBLN1, CCDC190, CCNA1, CCS, CD3G, CD53, CDC25B, CEL, CENPE, CFAP206, CFB, CH25H, CHI3L1, CLEC4D, CLIC3,
CNR1, CNTF, CPED1, CPLX4, CPOX, CRBN, CXCL1, CYP26B1, CYP27B1, CYP7B1, DCTN5, DEFB104A, DEFB134, DES, DFFB, DHODH, DHRS9, DMRT1, DNAJB13, DRAM1, DUSP10, EEF2, EGFL6, ESYT2, EXOC1L,
FAM163A, FAM171B, FLOT2, FNIP1, FOLR2, FOXN4, FYCO1, FZD1, GABARAPL2, GAL3ST2, GDF11, GJB5, GJD2, GLB1L2, GLOD5, GLYATL3, GMNC, GPR37L1, GPRASP3, GPRIN2, GRIN3B, GRM4, GSG1L2, GSTA2, H2AJ,
H3-3A, H3C13, H3C14, HAUS4, HBM, HEPHL1, HGD, IKZF4, IL17B, INHBB, IRF5, ISL1, ITGA10, JOSD2, KCNE4, KCNJ13, KCNMA1, KCTD6, LAMP3, LAMP5, LCN10, LEP, LHB, LPO, LRRC24,
LSP1, LY6G6C, LYZ, MAB21L3, MAGEA11, MAGEA4, MAGED4, MARCHF4, MAS1, METAP1D, MMP12, MMRN1, MMRN2, MSANTD1, MSMP, MUC17, MX2, MYH13, NANOGNB, NAT16, NAV2, NDC80, NDFIP1, NFKBIL1, NPIPA8,
NT5C1A, NT5C1B, NT5DC4, NTN5, NUTM2A, NXPE1, OC90, ODAD4, OLIG2, OR10AG1, OR1B1, OR2AG1, OR51M1, OTP, P2RX3, P3H2, P3H4, PAK5, PAMR1, PANK3, PCDHA3, PCDHB1, PCDHB14, PERM1, PF4V1,
PGR, PHB1, PIGZ, PKD1L1, PKD1L2, PLA1A, PLIN4, PLPBP, PNRC1, PPDPFL, PPEF2, PPP1R3G, PROZ, PRR4, PRSS37, PSD, PSG3, PSPN, PTGER4, PTH1R, PTH2, PTPRS, PTTG2, PZP, R3HDML,
RIMBP2, RNF148, RPL27A, RPP38, RTL5, SCNN1D, SCRT2, SERPINA12, SERTAD4, SIM1, SIM2, SLC17A6, SLC22A14, SLC25A22, SLC2A9, SLC46A3, SLC5A9, SLC60A1, SLCO2B1, SMIM17, SMIM22, SMIM7, SNTN, SOX1, SPATA31H1,
SPDYC, SPDYE2B, SPRR2F, SRD5A2, SSTR3, SULT6B1, SYCP2, TBC1D10C, TCEAL7, TDRD6, TFAP2C, TMED4, TMED5, TMEM100, TMEM31, TRIM29, TRIM61, TRIP4, TSC22D2, TSGA13, TTC9B, UCN, VCX, VWA7, VWCE,
WFDC13, WHAMM, YIF1B, ZFP64, ZNF174, ZNF281, ZNF492, ZNF558, ZNF593OS, ZNF703, ZNF846

Silenced gene: B3GNT2
